GSE157960 2 V 3 PROGESTERONE MOUSE
Mus musculus, Enrichr library RummaGEO DrugPerturbations 2025

Study: GSE157960
Set type: genes differentially expressed after treatment with a drug or compound
Resource: https://rummageo.com/

Up-regulated or higher (935):
Aaas, Abca4, Abcf2, Abi3, Actn3, Adam10, Adam15, Adam17, Adcy7, Adgre1, Ado, Adora2b, Adpgk, Agfg1, Aggf1, Ago2, Ago3, Agps, Agxt, Ahctf1, Ahcy, Aif1, Ak4, Ak5, Akt1,
Alad, Aldh16a1, Aldh1a2, Als2, Anapc1, Ankfy1, Ankib1, Ankmy1, Ankrd13b, Ankrd52, Ano6, Aopep, Ap1g2, Apaf1, Apobr, Apoc2, Arhgap11a, Arhgap22, Arhgap30, Arhgap4, Arhgap45, Arhgap9, Arhgef1, Arid4b, Arl5c,
Arrb2, Ascc2, Bnc1, Aspm, Atad2, Atad5, Atm, Atp13a3, Atp5f1d, Atp5mc1, Atp5po, Rad54l, Atxn7l1, B3gnt7, B4galt1, B4galt5, Bak1, Bard1, Baz1a, Bcar3, Bclaf3, Bicdl1, Bin1, Bin2, Birc5,
Birc6, Birc7, Blk, Bmper, BOLA2B, Bora, Brca1, Brip1, Bst1, Btbd3, Btk, C1qa, C1qb, C1qbp, C1qc, C3ar1, C5ar1, Ca12, Ca9, Cabin1, Cacna1a, Cacul1, Cad, Cadm4, Camta1,
Capn8, Capns1, Card10, Card19, Card9, Casc3, Casp8ap2, Cc2d1b, Ccdc18, Ccdc182, Ccdc38, Ccdc88b, Ccdc92, Ccnyl1, Ccr1, Ccr2, Cd72, Cdc25c, Cdc34, Cdc42ep1, Cdc45, Cdc6, Cdca3, Cdca7l, Cdh3,
Cdk19, Cdk4, Cdkl2, Cdon, Cdt1, Cdv3, Cend1, Cenpa, Cenpf, Cenph, Cenpi, Cenpl, Cenpm, Cenps, Cenpt, Cenpu, Cep192, Cep295, Cerk, Cfl1, Cfp, Ch25h, Chaf1a, Chaf1b, Chchd3,
Chct1, Chrnb1, Chtf18, Cic, Clasp1, Clec5a, Cln5, Cln8, Clns1a, Clspn, Cmklr2, Cmtm7, Cnot1, Cnot12, Cnot6, Coa5, Col18a1, Coro1a, Cotl1, Cplane1, Cpne2, Crb2, Crip1, Cryl1, Cs,
Csf1, Csf1r, Csf3r, Csnk1g1, Csnk2a2, Csrnp1, Cst7, Ctdnep1, Ctsc, Ctsh, Cx3cr1, Cxadr, Cxcl16, Cyc1, Cyfip1, Cyp2s1, Cyrib, Cysltr1, Cyth4, Dab2, Daglb, Dazap1, Dbf4, Dcbld2, Dck,
Dcp2, Dctd, Dctpp1, Ddc, Ddias, Ddx21, Ddx25, Ddx39a, Dennd4b, Depdc5, Dffa, Dgkz, Dglucy, Cit, Dhfr, Hrh2, Dhx32, Dhx33, Dhx9, Diaph1, Dis3, Dkc1, Dna2, Dnajc13, Dnajc9,
Dnmt3b, Dnph1, Dock11, Dock2, Donson, Dot1l, Gpt, Dpp4, Dpp9, Drosha, Dsn1, Dtl, Dtx2, Dusp5, Dusp9, Dut, E2f1, E2f3, E2f4, Efhd2, Efna5, Eftud2, Egln3, Eif5a, Eif5b,
Elf4, Emilin2, Enpp4, Entpd5, Entpd7, Ep400, Epb41, Ephb6, Epop, Erbin, Ercc6, Ercc6l, Eri1, Erlin1, Espl1, Espnl, Evi2a, Exo1, Exoc6b, Exosc1, Ext2, Extl1, Ezh2, Ezr, Fam111a,
Fam117b, Fam168a, Fam20c, Fam234a, Fanca, Fancd2, Fanci, Fastkd1, Fbln2, Fbxo2, FCGR1A, Fcho1, Fem1b, Fen1, Fermt3, Fes, Fgd2, Fgfr3, Fignl1, Fmn1, Fmnl1, Fn1, Focad, Foxm1, Foxo6,
Fpr1, Fras1, Frmd4b, Frrs1, Fut1, Fyb1, Gale, Gapvd1, Gars1, Gcat, Gemin5, Gemin6, Gen1, Gfpt2, Gfus, Ggt7, Gins2, Gjb4, Gjb5, Gli3, Glis2, Gmip, Gmnn, Gna15, Gnptab,
Golm1, Gpr179, Gpr183, Gpr31, Gpr65, Gpr84, Gpsm3, Gsdmd, Gse1, Gstcd, Gusb, Gsr, Gxylt1, H1f1, H1f2, H1f5, H3c13, Haspin, Hat1, Haus6, Havcr2, Hcfc1, Hck, Hcls1, Heatr1,
Heatr5a, Helb, Hells, Helq, Hexb, Hivep2, Hnrnpa0, Hnrnpa3, Hnrnpu, Hpdl, Hrob, Hs2st1, Hsd17b14, Hspa4, Hspbap1, Hspg2, Hunk, Idh3a, Ifi30, Igsf6, Igsf9, Ikbke, Il10, Il10ra, Il13ra1,
Il16, Il1rap, Il21r, Il4ra, Il6ra, Ildr2, Impdh1, Incenp, Inpp5d, Ipo5, Ipo9, Ireb2, Irf5, Irf8, Itgal, Itgam, Itpr3, Jph1, Jpt1, Kat2a, Kcna3, Kcnab1, Kcnab2, Kcnd1, Kcnk13,
Kcnk6, Kcnn4, Kctd9, Kdm1a, Khdrbs1, Kif11, Kif14, Kif21b, Kif23, Kif2a, Kirrel1, Klf2, Kmt5c, Knl1, Kntc1, Kpna1, Kpna3, Larp1b, Lcor, Lcp2, Ldlrad3, Ldlrap1, Lgals7, Lig1, Limk1,
Tgs1, Lingo1, Lmbr1l, Lmnb1, Lmtk3, Lnpk, Loxl1, Lrrn4, Lrr1, Lrrc25, Lsm8, Ltbp3, Lvrn, Ly6e, Ly75, Ly86, Lyl1, Lypla2, Mad1l1, Mafb, Map3k15, Map3k9, Map7d1, Mapk12, Mapkapk2,
Mast2, Mcc, Mcm10, Mcm3, Mcm4, Mcm5, Mcm6, Mcm7, Mcph1, Mdh2, Mdn1, Megf6, Mex3d, Mgat3, Mical2, Mink1, Mis18bp1, Mki67, Mms22l, Mogs, Mre11a, Mrto4, Ms4a7, Msh2, Msh6,
Msln, Msr1, Mst1r, Msto1, Mtcl2, Mtcl3, Mthfd1l, Mtnr1b, Muc16, Mybbp1a, Mybl2, Myl7, Mylk3, Myo15a, Myo19, Myo1d, Myo5a, Myo9b, Myrf, Naa15, Naa50, Nap1l1, Ncapd2, Ncapg2, Ncf1,
Ncf2, Nckap1l, Ncln, Ncoa3, Ndc1, Ndc80, Ndrg4, Necab3, Nectin1, Nfam1, Nfatc2ip, Nfib, Nfic, Nfkb2, Nherf1, Nhsl1, Nipa2, Nkain1, Nkain4, Nln, Nlrp3, Nme4, Noc2l, Noc4l, Nod1,
Nol4l, Nol6, Nol9, Nolc1, Nop14, Nop16, Nop9, Nos1ap, Nr6a1, Nrros, Nsd2, Nsun2, Nt5dc2, Ntpcr, Nup107, Nup155, Nup160, Nup210, Nup85, Nup93, Orc1, Osbpl3, Otop2, Otulinl, P2rx7,
P2ry12, P2ry13, P2ry6, Pabpc1, Pabpc4, Pacs2, Pacsin2, Pak1ip1, Palb2, Pard6b, Parp4, Parvg, Pask, Patl1, Pcbp3, Pcdh19, Pdcd11, Pds5a, Pdss1, Pdzd2, Pdzd8, Pelp1, Pfas, Pgd, Pgs1,
Phf5a, Phka2, Phldb1, Phtf2, Pidd1, Pigq, Pik3cb, Pik3cd, Pilra, Pim1, Pip4k2a, Pip5k1c, Pkhd1l1, Pkmyt1, Pkn1, Pla2g15, Pla2g3, Plagl2, Plaur, Pld4, Plekha7, Plk3, Plod3, Plp2, Plxna4,
Pmepa1, Pms1, Pno1, Poc1a, Podxl, Pola1, Pold1, Pole, Pole2, Polh, Polq, Rpa2, Polr1b, Polr2a, Polr3c, Polr3g, POM121C, Pou3f1, Ppa1, Ppfia4, Ppfibp2, Pphln1, Ppip5k2, Ppp1r14b, Ppp1r18, Pprc1,
Praf2, Prcp, Prelid1, Prep, Prex1, Prim1, Prim2, Prkcd, Prpf31, Prph, Prrc2c, Prrt3, Psd4, Psmb10, Psmd1, Psmd11, Psme2, Psrc1, Pstpip2, Ptgs1, Ptpn1, Ptpn23, Ptpn6, Ptprc, Ptprj,
Pus1, Pxmp2, Rab21, Rab3il1, Rab44, Rab6b, Rab8b, Rad18, Rad51ap1, Rad51b, Rad54b, Rap1b, Rap1gds1, Rasa1, Rasgrp4, Rbbp8, Rbm15, Rbm19, Rbm28, Rbms1, Rcc1, Rcc2, Rcor2, Recql4, Reep6,
Relt, Rfc4, Rfc5, Rgs14, Rgs3, Rhoa, Rhob, Rassf4, Rinl, Riox1, Ripk2, Rnd1, Rnf4, Rnf44, Ror2, Rpa1, Rps6ka1, Rps6kl1, Rrm1, Rrm2, Rrp12, Rrp9, Rtel1, Sack1g, Sacs,
Sanbr, Sash3, Sbno2, Sdad1, Sec14l2, Selenoi, Selplg, Sema4c, Sema4d, Sla, Serpina9, Setdb2, Sf3a2, Sf3b3, Sfmbt2, Sfxn5, Sgo1, Shisa8, Shmt1, Siglec1, Sipa1, Sipa1l2, Siva1, Ska3, Skp2,
Slc16a3, Slc19a1, Slc19a2, Slc1a2, Slc23a3, Slc25a22, Slc26a2, Slc29a2, Slc2a6, Slc33a2, Slc38a12, Slc39a6, Slc44a1, Slc45a4, Slc4a5, Slc6a4, Slc9a1, Slc9a5, Slit3, Smc2, Smc4, Smg1, Smim1, Smim33, Smpd3,
Smtnl2, Snrpa1, Snrpd3, Socs3, Sowahc, Spdl1, Spi1, Spink2, Spire1, Spns3, Sptlc2, Srebf2, Srgap2, Srsf9, Ssc4d, St3gal2, St8sia1, Stab1, Stac2, Stil, Sting1, Stk10, Stk26, Stk35, Stmn1,
Styx, Styxl2, Sult4a1, Sult6b1, Sumf2, Susd4, Suv39h2, Suz12, Syngr2, Synj1, Szt2, Tab2, Tacc3, Taf6l, Tagln2, Tamm41, Tango2, Tasl, Tasor2, Tbc1d14, Tbc1d31, Tbc1d8b, Tbrg4, Tbxas1, Tcof1,
Tdg, Tdrkh, Tedc2, Tex30, Tfdp1, Tfe3, Tfeb, Thbs2, Them6, Thop1, Thsd4, Tiam1, Ticam2, Tifab, Timeless, Tinagl1, Tk1, Tkfc, Tlr1, Tlr2, Tlr7, Tm6sf1, Tmc3, Tmc6, Tmc8,
Tmcc2, Tmem106a, Tmem151a, Tmem184b, Tmem273, Tmem43, Tmem59l, Tmem98, Tmpo, Tmtc3, Tnfaip1, Tnfaip8, Tnfaip8l2, Tnfsf13, Tomm40, Topbp1, Tpcn1, Tpi1, Tpp2, Tpr, Tpst1, Traip, Tram2, Treml2, Trh,
Trim59, Trim6, Trip13, Trp53inp2, Trpc6, Trpm2, Tspan32, Tspo, Ttc22, Ttll12, Ttll4, Ttyh3, Tubb4a, Tvp23a, Twf2, Txn1, Txnrd1, Tyms, Uba6, Ubac1, Ubap2, Ube2e3, Ube2t, Ubr4, Ubtd2,
Uchl3, Uchl5, Ulbp1, Ulk1, Unc5b, Unc93b1, Upk3b, Urb2, Usp1, Usp13, Usp15, Usp25, Utp20, Vamp3, Vav1, Vax2, Vil1, Blm, Vrk1, Vrk2, Vsir, Was, Washc4, Washc5, Wdfy4,
Wdhd1, Wdr12, Wdr3, Wdr46, Wdr5, Wdr62, Wnt9a, Wt1, Xpnpep1, Xpot, Rad51, Ybx3, Yif1b, Ypel2, Ywhab, Ywhag, Ywhah, Yy1, Yy2, Zbed4, Zc3h12a, Zc3h12d, Zcchc3, Zdbf2, Zdhhc12,
Zdhhc20, Zfp365, Zfp367, Zfp382, Zfp407, Zfp750, Zfp90, Zmiz2, Zmynd15

Down-regulated or lower (501):
4833439L19Rik, Abat, Dcc, Abcc9, Abhd14b, Abo, Acacb, Ackr3, Acp3, Acss3, Actbl2, Acyp2, Adh7, Afm, Agpat2, Ajap1, Ak3, Alas1, Mak, Angptl1, Ankfn1, Ano4, Apba2, Arhgap20, Arhgap6,
Arhgef38, Arhgef9, Arl4a, Armh4, Asb4, Aspa, Atp1a4, Atp6v1g2, Azin2, B3galnt1, B4galt2, Bbs4, Bcat1, Bche, Bcl11b, Bend7, Blacat1, Bmp5, Bmpr1b, Bphl, Brd3os, Btbd2, Btn1a1, Ca5b, Cacna1h,
Cacna2d1, Cacng4, Cadm2, Cadps2, Calb1, Cand2, Capn13, Caps2, Casd1, Casr, Cav1, Cavin2, Cc2d2a, Ccdc157, Ccdc170, Ccdc24, Ccdc3, Ccer1, Ccin, Cd99l2, Cdc42ep3, Cdh4, Cdhr2, Cdo1, Cenpv,
Cetn2, Cfap206, Cfap263, Cfap36, Cfap418, Cfap52, Cfap68, Cfap70, Cfap96, Chic1, Chn1, Chpt1, Chrdl1, Chrna4, Chst10, Chst9, Cimap3, Cited4, Cldn2, Clec14a, Clk1, Clk4, Cnga1, Cnrip1, Col23a1,
Col4a4, Cped1, Cplx2, Crebrf, Crip3, Crppa, Cry2, Cryba2, Crybb1, Scp2, Ctps2, Cytl1, Dact1, Daw1, Dbt, Dbx2, Dcaf11, Dgkb, Dkk3, Dlec1, Dlgap1, Dnai3, Dnajb2, Dnajc5b, Dok7,
Dpep1, Dpyd, Dpysl3, Drc7, Drc8, Dstn, Dtx1, Dync2h1, Dync2i1, Dynlrb2, Ebf1, Echdc3, Ecm2, Edn3, Efcab3, Efcab6, Lbp, Elovl5, Enpp2, Enpp5, Entpd1, Epha5, Epha6, Eppin, Esrrb,
Esrrg, Ezh1, F8, Fam107a, Fam110c, Fam110d, Fam124a, Fam163b, Fam181a, Fam181b, Fbxo3, Fgf6, Fgl2, Fhdc1, Fhl1, Fign, Fndc10, Fndc5, Fndc7, Foxp2, Fxyd1, Gabra2, Gabrb1, Gadd45a, Galnt15,
Galntl5, Gas2l2, Gask1a, Gask1b, Gdi1, Gja4, Glb1l2, Gmnc, Gnao1, Gpm6b, Gprasp1, Gprasp2, Gria2, Grik1, Grik2, Grm4, Gstt1, Hacd1, Hacd3, Hnf4a, Hnmt, Hoxb9, Hoxd10, Hoxd11, Hoxd4,
Hoxd8, Hoxd9, Hyal3, Id2, Ift74, Iftap, Igfbp7, Ihh, Il5ra, Il9, Inmt, Iqgap2, Iqub, Iscu, Itih5, Ivd, Kcna1, Kcna2, Kcnb2, Kcnc2, Kcnc4, Kcnh5, Kcnip1, Kcnip3, Kcnq1,
Kif19a, Kif9, Kitl, Klf12, Klf15, Klf9, Klhdc9, Klhl14, Klhl23, Klhl33, Klhl7, Klk12, Lepr, Lgals4, Liat1, Lims2, Lin7b, Lonrf2, Lpar4, Lrat, Lratd1, Lrp3, Lrrc10b, Lrrc23, Lrrc32,
Lrrc4b, Lrriq1, Lrriq4, Lrtm1, Lsamp, Ltbp1, Lysmd2, Macroh2a2, Mamdc2, Mamld1, Maob, Map7d3, Mapk10, Matn2, Mdh1b, Me3, Meiosin, Mettl27, Mid2, Mims2, Pfn2, Mpped2, Mr1, Ms4a18, Mtarc2,
Mthfd2l, Mylk, Myo16, Myot, Mypn, Nalcn, Negr1, Nherf2, Nhs, Nlgn1, Nme5, Nphp1, Npl, Npr2, Npy2r, Nr2f1, Nrbp2, Ntn4, Nudt4, Odad2, Ogn, Id3, Or6a2, P2rx1, P2rx6,
P2ry1, P2ry14, Pacrg, Paqr5, Parm1, pc, Pccb, Pcdha2, Pcmtd1, Pcp4, Pde1c, Pde5a, Pde8b, Pde9a, Pdgfd, Peli2, Pex11a, Pex19, Pgrmc1, Pierce2, Pink1, Pip5k1b, Pkmyt1, Plch1, Plch2,
Plekha5, Plin4, Plp1, Plpp3, Plpp6, Plpp7, Pnpla8, Podxl2, Pon2, Pou6f1, Ppargc1a, Ppp1r26, Ppp1r3c, Ppp1r9a, Ppp2r3a, Prdm14, Prdm5, Prelp, Pkd2, Prkn, Pros1, Prr16, Ptch1, Ptprm, Ptprt,
Pts, Pygm, Pygo1, Qrich2, Rab28, Radil, Rag1, Ramp2, Rapgef4, Rasef, Rasgrp2, Rd3l, Rdx, Rerg, Rergl, Rftn2, Rgs2, Rgs6, Rgs9, Rhoj, Ric3, Rnf103, Rnf125, Rnf133, Rnf148,
Rnf217, Robo1, Rorb, Rp1, Rpgr, Rprm, Rwdd3, Scg3, Scn7a, Scx, Sema6a, Septin5, Serping1, Sgk1, Sgms2, Shc2, Slc13a2, Slc16a9, Slc18b1, Slc22a15, Slc22a17, Slc22a5, Slc25a23, Slc44a3, Slc6a17,
Slc7a11, Slc7a13, Slc7a4, Slc9c1, Slco4c1, Slitrk6, Snrk, Snrpn, Sntb1, Sobp, Sorbs1, Sox13, Sox5, Sox9, Spag17, Spag8, Sparcl1, Spata33, Sphkap, Spta1, Srr, Ssbp2, St7, Stat5b, Stc1,
Stk33, Stmnd1, Stx17, Suclg2, Sult1a1, Sult1b1, Svip, Sybu, Sycp1, Synm, Taf9b, Tapt1, Tatdn3, Tbpl2, Tc2n, Tceal1, Tceal3, Tcp11l2, Tenm1, Tgfa, Tgfb1i1, Thbd, Thnsl2, Thrb, Thrsp,
Thsd7a, Tk2, Tlcd4, Tll1, Tmc5, Tmem100, Tmem106b, Tmem184a, Tmem204, Tmem271rt, Tmem47, Tnnt2, Tpo, Tpsg1, Trappc3l, Trmt9b, Trp53i11, Trpm1, Tsc22d3, Tspan11, Tspan12, Ttll6, Twist1, Txnip, Ube2ql1,
Umod, Vgll1, Vsig1, Vsig10, Wdpcp, Wdr19, Wdr93, Wnt2, Wscd2, Zbbx, Zbtb20, Zbtb4, Zc3h12c, Zeb1, Zfp14, Zfp37, Zfp521, Zfp532, Zfp641, Zhx3, Zmynd10, Zmynd11, ZNF23, ZNF644, Zscan18,
Zswim5
